CPC009 PC3 6H-glycopyrrolate-10.0
Homo sapiens, Enrichr library LINCS L1000 Chem Pert

Set type: genes differentially expressed after treatment with a drug or compound
Resource: https://clue.io/

Up-regulated or higher (5):
ACO2, CLCNKB, IQSEC3, PIGF, TAF6

Down-regulated or lower (7):
ASMTL-AS1 ADCK2 ABHD5 ASIC3 CACNA1A RNASEH2A ARHGAP35
